Gene set: Localizations retinitis pigmentosa dominant autosomal, PMC5886474 (Table2)
Species: Homo sapiens
Database: Enrichr library Table Mining of CRISPR Studies
Study: PMC5886474
Set type: hits from tables of published CRISPR screens

Genes (25):
- ARL3 (ARF like GTPase 3)
- BEST1 (bestrophin 1)
- CA4 (carbonic anhydrase 4)
- CRX (cone-rod homeobox)
- FSCN2 (fascin actin-bundling protein 2, retinal)
- GUCA1B (guanylate cyclase activator 1B)
- HK1 (hexokinase 1)
- IMPDH1 (inosine monophosphate dehydrogenase 1)
- KLHL7 (kelch like family member 7)
- NR2E3 (nuclear receptor subfamily 2 group E member 3)
- NRL (neural retina leucine zipper)
- PRPF3 (pre-mRNA processing factor 3)
- PRPF31 (pre-mRNA processing factor 31)
- PRPF4 (pre-mRNA splicing tri-snRNP complex factor PRPF4)
- PRPF8 (pre-mRNA processing factor 8)
- PRPH2 (peripherin 2)
- RDH12 (retinol dehydrogenase 12)
- ROM1 (retinal outer segment membrane protein 1)
- RP1 (RP1 axonemal microtubule associated)
- RP9 (RP9 pre-mRNA splicing factor)
- RPE65 (retinoid isomerohydrolase RPE65)
- SEMA4A (semaphorin 4A)
- SNRNP200 (small nuclear ribonucleoprotein U5 subunit 200)
- SPP2 (secreted phosphoprotein 2)
- TOPORS (TOP1 binding arginine/serine rich protein, E3 ubiquitin ligase)
